Organism: Homo sapiens
Source: Harmonizome dataset LINCS L1000 CMAP Signatures of Differentially Expressed Genes for Small Molecules
Set type: small molecule perturbation
Association: gene-small molecule associations by differential expression of gene following small molecule perturbation
Measurement: gene expression by L1000 assay

Increased expression (10):
- CAPG (capping actin protein, gelsolin like)
- CHAC1 (ChaC glutathione specific gamma-glutamylcyclotransferase 1)
- PSAT1 (phosphoserine aminotransferase 1)
- WARS1 (tryptophanyl-tRNA synthetase 1)
- SEL1L3 (SEL1L family member 3)
- PGD (phosphogluconate dehydrogenase)
- MCTP1 (multiple C2 and transmembrane domain containing 1)
- DYRK3 (dual specificity tyrosine phosphorylation regulated kinase 3)
- TM4SF1 (transmembrane 4 L six family member 1)
- ADD3 (adducin 3)

Decreased expression (2):
- 1060P11.3
- MRPS28 (mitochondrial ribosomal protein S28)

Set: BRD-K25591257_-666_MCF7_24.0_h_10.0_um
